Organism: Homo sapiens
Source: Harmonizome dataset CMAP Signatures of Differentially Expressed Genes for Small Molecules
Set type: small molecule perturbation
Association: gene-small molecule associations by differential expression of gene following small molecule perturbation
Measurement: gene expression by microarray

Increased expression (99):
CEP250, NSD2, TAF6L, LIG3, ZNF34, AP3S2, COBLL1, ZFPL1, ANGPTL2, AOX1, EIF2S2, AQR, CD80, ABCA2, MAZ, TAF4B, MEGF9, BCCIP, IRGC, HLA-G, MFNG, POLR1HASP, TCN1, MEF2A, SPTB,
MAPK8, HHIPL2, EIF1AY, PTPN14, LRRN2, LZTR1, APBB3, G3BP1, BTN3A1, ZNHIT2, RAPGEF5, BCL2L1, GNG4, FOXA2, DOHH, KRT85, THBS3, TMEM242, WDR18, CPPED1, MYO9B, NADK, ZNF230, PDE1C, SLC4A4,
PLA2G10, APBB1, PLSCR4, SHFL, SLN, PODXL2, DNAJB5, ZNF580, TTLL4, ATP2B2, CLCN7, ENTPD1, KLF7, TSPAN2, ARFGEF2, SQSTM1, SEMA4G, WAS, CUL5, WDFY3, TTC38, SVEP1, IL17RC, ADGRB2, ST6GALNAC2,
CSF1, BRD4, TSPAN12, IFNA14, MYL12A, TBC1D9, SLC30A5, USP20, COX4I1, GLG1, CYB5R2, OASL, SF3A1, H3C8, LAMC3, CIDEC, KRT8P12, HSD17B8, ATP2C2, H2AX, TLN2, RPGR, RPL23AP32, ZNF480

Decreased expression (98):
DEAF1 TM7SF3 DAPP1 MBD5 ACYP2 ARL14 ZNF551 CUL9 S100A4 PISD PLEKHA6 NRSN2 ASTE1 NEAT1 GBX2 GUSBP3 POMT2 PRICKLE3 SLC39A1 CRYBB2P1 CAMTA2 OTUD3 ZNF611 SLC1A3 MOXD1
DHRS2 DNAJC28 KIF13B BAP1 HIRA ADAMTSL3 MMACHC OLFML2A TKFC TRMT1L ZNF767P KIF20A HMOX1 PRKAB2 SETD6 CBR4 FURIN C1orf115 CCZ1B FGGY EPN3 TNKS2 TEDC2 SELENOP DSN1
MAP3K20 SLC16A2 CCDC85C TINAGL1 RAB23 FBXO2 SPEG EDC3 CLDN15 ATP10D CTSV RUNX1-IT1 WDR76 TMCC2 PARP3 TRPC4AP LOC100127972 TRIM21 ARHGAP12 AUH ZNF862 GABBR1 FLRT3 RPUSD2 METTL25B
B3GNT3 IL4R PAQR6 LMNB1 ARHGEF16 ZNF33B DYNC1I1 KIFC1 LRRC8E RIGI SLC2A6 ZMYM1 FSTL3 ERF COBL GTPBP2 TRIM62 TRABD ZNF232 ZNF136 KRT86 HSD17B14 KCNS3

Gene set: neomycin-2066
